Gene set: BRD-U33728988_-666_MCF7_6.0_h_10.0_um
Species: Homo sapiens
Database: Harmonizome dataset LINCS L1000 CMAP Signatures of Differentially Expressed Genes for Small Molecules
Set type: small molecule perturbation
Association: gene-small molecule associations by differential expression of gene following small molecule perturbation
Measurement: gene expression by L1000 assay

Increased expression (54):
1060P11.3, ALDH1A1, ANKRA2, AOX1, APOBEC3B, ATF3, CD24, CEBPD, CITED2, CLU, CXCL8, CYP1A1, DUSP4, FOXO1, FOXO3, GABRP, GATA3, H1-2, H2AC6, H2AC8, H2BC10, H2BC12, H2BC12L, H2BC5, H2BC6,
H2BC7, H2BC8, H2BC9, H3C10, H4C8, HBP1, IER3, IRS2, KLF6, MINDY1, MTSS1, MYC, NEDD9, PAN2, PDK4, RARRES1, RIOK3, SCGB2A2, SERPINA3, SORBS2, SOX4, SRSF7, SYT1, TBX3, TIPARP,
TSC22D3, TXNIP, TXNL4B, VTCN1

Decreased expression (47):
- ACTC1 (actin alpha cardiac muscle 1)
- ANXA11 (annexin A11)
- CACYBP (calcyclin binding protein)
- CALM1 (calmodulin 1)
- CDC25A (cell division cycle 25A)
- CLDN10 (claudin 10)
- COL3A1 (collagen type III alpha 1 chain)
- CSRP2 (cysteine and glycine rich protein 2)
- DNAJA1 (DnaJ heat shock protein family (Hsp40) member A1)
- DNAJB1 (DnaJ heat shock protein family (Hsp40) member B1)
- DUSP7 (dual specificity phosphatase 7)
- ECM1 (extracellular matrix protein 1)
- FOXF1 (forkhead box F1)
- FXYD5 (FXYD domain containing ion transport regulator 5)
- G3BP1 (G3BP stress granule assembly factor 1)
- GALNT3 (polypeptide N-acetylgalactosaminyltransferase 3)
- GNB5 (G protein subunit beta 5)
- HSPA1A (heat shock protein family A (Hsp70) member 1A)
- HSPA8 (heat shock protein family A (Hsp70) member 8)
- INSIG1 (insulin induced gene 1)
- LARP1 (La ribonucleoprotein 1, translational regulator)
- MAT2A (methionine adenosyltransferase 2A)
- ME1 (malic enzyme 1)
- MREG (melanoregulin)
- MSMO1 (methylsterol monooxygenase 1)
- MYH10 (myosin heavy chain 10)
- NR2F6 (nuclear receptor subfamily 2 group F member 6)
- NT5DC2 (5'-nucleotidase domain containing 2)
- PHLDA2 (pleckstrin homology like domain family A member 2)
- PODXL (podocalyxin like)
- PPP1R3C (protein phosphatase 1 regulatory subunit 3C)
- PPP3CA (protein phosphatase 3 catalytic subunit alpha)
- RALA (RAS like proto-oncogene A)
- RCAN2 (regulator of calcineurin 2)
- SCD (stearoyl-CoA desaturase)
- SDC2 (syndecan 2)
- SEL1L3 (SEL1L family member 3)
- SLC7A11 (solute carrier family 7 member 11)
- SNN (stannin)
- TBC1D16 (TBC1 domain family member 16)
- TFDP1 (transcription factor Dp-1)
- TKT (transketolase)
- TPM4 (tropomyosin 4)
- TRAPPC3 (trafficking protein particle complex subunit 3)
- TSPAN12 (tetraspanin 12)
- TUBA4A (tubulin alpha 4a)
- WWC1 (WW and C2 domain containing 1)
